Gene list: Olanzapine-23 mg/kg in CMC-Rat-Heart-5d
Species: Rattus norvegicus
Database: Enrichr library DrugMatrix
Set type: genes differentially expressed in rat or human cells and tissues after a compound
Resource: https://ntp.niehs.nih.gov/drugmatrix/

Up-regulated or higher (299):
Abcc1, Abra, Acadm, Acads, Ackr3, Acot13, Acox1, Acta1, Acta2, Actn3, Actr10, Acyp1, Adam10, Adamts1, Adora3, Adra1b, Aifm1, Akr1b1, Aldh6a1, Amfr, Apoo, Arf4, Arf5, Arl1, Atf3,
Atp5f1c, Atp5mc1, Atp5pb, Atp5po, Bag1, Bckdhb, Bpnt1, Brd2, Bri3, Brox, Btg2, Bud31, Bzw2, C17h6orf62-ps1, Ca3, Cacna2d1, Cacybp, Calm2, Calm3, Camk1, Canx, Casq2, Cavin1, Ccn2, Ccnh,
Ccni, Ccnt2, Cd36, Cd48, Cd63, Cdc42, Cdk11bl1, Cep19, Chordc1, Chpt1, Ckm, Clpx, Cltc, Cox7b, Cox8b, Cpd, Cryab, Csde1, Ctsc, Cxcl11, Cxxc5, Cyb5b, Cycs, Dapk1, Dars1,
Dcn, Ddit4l, Decr1, Depp1, Dlat, Dnaja2, Dusp2, Dusp5, Dusp7, Dynll1, Echs1, Ednra, Eef1g, Egln3, Egr1, Ehd4, Eif5, Faap24, Fam111a, Fam162a, Fh, Fhl1, Fhl2, Fitm2, Fkbp1a,
Fos, Foxa3, Fyttd1, Fzd5, G0s2, Gabarap, Gbe1, Gja1, Glul, Gmpr, Got2, Gpc1, Gyg1, Hdac5, Hddc3, Hibadh, Higd2a, Hmga2, Hmgb1, Hnrnpf, Hnrnpk, Hnrnpm, Hprt1, Hsbp1, Hspa4,
Hspa5, Hspb8, Ibsp, Id3, Ier2, Ifrd1, Itgb1, Jun, Junb, Klc1, Klf4, Klhl41, Klhl7, Kmt5c, Lamb2, Lamp2, Ldhal1, Ldhb, Lix1l, LOC690109, Lrpprc, Lum, Macrod1, Mag, Map2k1,
Mcl1, Mdh2, Memo1, Mfn2, Mgat3, Mims1, Mlycd, Mmp14, Mrfap1, Mrpl41, Mustn1, Mybpc1, Mybpc2, Mybpc3, Myl11, Myl3, Myot, Napa, Ndfip1, Ndufb11, Ndufb5, Ndufv2, Nedd4, Nedd8, Nexn,
Nnt, Npm1, Nptxr, Nr1d2, Nudt4, Oxr1, Pacsin2, Pccb, Pcyt1a, Pde4dip, Pdgfa, Pdia3, Pdk2, Pdk4, Pebp1, Penk, Per1, Pfkm, Pgam1, Pgap6, Phb2, Phlda1, Pitpnb, Pklr, Plcg1,
Plk2, Pln, Plpp3, Plpp7, Pnrc1, Polr2f, Ppif, Ppm1b, Ppm1f, Ppp1r3c, Ppp2ca, Prdx2, Psma6, Psmc5, Psmd6, Pth2r, Pts, Qki, Rab11b, Rab28, Rab5a, Rab5if, Rab6a, Rack1, Ran,
Rbis, Rgs2, Rheb, Rps8, Rpsa, Rrad, Rxrg, Scfd1, Scp2, Sdcbp, Sdhd, Sec11a, Selenow, Sik1, Slc12a7, Slc16a1, Slc25a20, Slc25a4, Slc2a4, Slc38a2, Slc6a18, Smad5, Smim7, Snrpb, Snw1,
Sod1, Sod2, Spcs3, Srgn, Srsf5, St3gal6, Suclg1, Swi5, Sypl1, Tacr1, Tagln, Tcea3, Tceal8, Tcp1, Thada, Timm10, Timm17a, Timm23, Tmed2, Tmem11, Tmem14c, Tmem82, Tmod1, Tmod3, Tnni3k,
Tomm20, Tpm4, Tpt1, Trim35, Trim63, Tsc22d4, Txnip, Uba3, Ube2b, Ube2g1, Ube2g2, Ucp2, Ugp2, Uqcrh, Vdac2, Vdac3, Vegfa, Vegfb, Wsb2, Ybx1, Ybx3, Ythdf3, Zfp36, Zfp36l1

Down-regulated or lower (301):
Klf9, Ivd, Slpi, Arhgap21, Psme4, Selenop, Ptp4a3, Vim, Uqcc2, Wdr13, Cops9, Stmn1, Rps6, Luc7l2, Mrpl17, Arpc1a, Mpc1, Rexo2, Mmp2, Timp4, Mrps7, Pcdh19, Cops6, Obscn, Kansl3,
Acadvl, Nfib, Hrc, Cep85, Cdkn1a, C20h6orf136, Kmt2b, Mgp, Cavin2, Hadh, Tgm2, Kgd4, Xirp1, Col4a1, Mrps9, Mfap5, Tmem50a, Sorbs2, Tcf4, Pdlim1, Pabir1, Akt2, Akt1, Mlip, Klc2,
Cdipt, Nme2, Hmgn1, Mef2a, Sesn1, Pnpla2, Osbpl9, Med1, Mbd3, Spink8, Baiap2, Plec, Clybl, Prodh1, Habp4, Wdr83os, Sars1, Alas1, Ltbp4, Acadl, Rpl6, Ndufaf8, Col6a1, Dst, Phldb1,
Ndufb7, Pyroxd2, Nap1l4, Use1, Rps3a, Mrpl53, Cd74, Rps15, Rps11, Lamtor2, Bms1, Map1a, Rtl8a, Oser1, Slc4a1ap, Mrps23, Uqcrc2, Col5a1, Tns1, HIAT1, Scn7a, Igfbp5, Myadm, Fez2, Khdc4,
Ostf1, Coq10a, Dennd5a, Col5a3, Msrb1, Irf9, Pmvk, Auh, Htra3, Slc25a3, Hrg, Crat, Cav1, Tln1, Psmc4, Hipk2, Psme1, Alpk3, Ccdc141, Mrps12, Naxe, Poglut3, Tpd52l1, Popdc2, Ndufs7,
Loxl1, Fth1, Glod5, Atp5mf, Hip1, Ccng1, Oxa1l, Sox18, Fgf9, Isyna1, Tmed9, Csrp3, Cpt1b, Rps19, S100a1, Lmcd1, Marchf6, Itgb1bp2, Mrps18b, Clic2, Cavin3, Ndufa3, Nr0b2, Psmb7, Pmp22,
Vwf, C13h1orf115, Psmd13, Etfb, Ndufa10l1, Urod, Sln, Cops4, Rpl35a, Actn2, Idh3g, Myh9, Mrpl42, Polr3a, Hcfc1r1, Ehd2, Sparc, Sorbs1, Pkp2, LOC100125365, Hspb6, Tsen34, Tubb4b, Cs, C1qbp,
Rps17, Coa5, Prkra, Sdhb, Rpl12, Lgals3bp, Acp6, Micos10, Pnp, Cox6a2, Rab11fip5, Itpa, Rfx7, Sptbn1, Hspa8, Htra1, Uba2, Fbxw5, Mpnd, Dnpep, Ptpn11, Dhrs7c, Ola1, Gadd45a, Dnlz,
Hspb7, Mmp15, Lgals1, Slc35f5, Rps10, Mllt6, Rarres2, Ndufb10, Tagln2, RGD1561181, Arl2bp, Col4a5, Dmac1, Alas2, Adam15, Ndufa5, Cnot8, Tnks2, Cox7a2l, Ttc1, Sulf2, Txn1, Col6a3, Ndufb8, Psmc2,
Rhoc, C7h8orf82, Rps20, Banf1, Immt, Cox14, Zfp219, Lamb1, Dram2, Dsp, Plbd1, Adprhl1, Pcolce, Akr1a1, Zfand6, Nrep, Selenof, Rhoa, Tars2, Kdelr1, Mrps33, Fbxw11, Eln, Tnfrsf12a, Ramp2,
Mrpl32, Clpp, Lias, Rpl23, Cdip1, Cuta, Atp5mc3, Gars1, Babam2, Dctn5, Cox10, Psmd12, Trim72, Tcp11l2, Psmd4, Sparcl1, Prph, Shank3, Vps29, Park7, Mrpl28, Mrpl16, Arid2, Zmat2, Mrps35,
Tnni3, Rpl29, Dlc1, Phospho1, Cisd3, Tmcc2, Mrps16, Psmb10, Echdc2, Dot1l, Tarbp2, Adsl, Sh3bgr, Lamp1, Schip1, Ppfibp1, Mrpl30, Tmem256, Tle5, Ehd1, Hhatl, Il16, Tppp3, Copz2, Mtch2,
Tspan3
